# CPC015 MCF7 24H-proscillaridin a-10.0

Organism: Homo sapiens
Source: Enrichr library LINCS L1000 Chem Pert
Set type: genes differentially expressed after treatment with a drug or compound
Resource: https://clue.io/

Up-regulated or higher (175):
ANGPTL2, BRF2, CACNA1G, TBC1D1, CCND2, FAM234B, HOXD1, ERLIN1, BBX, CENPF, COX7C, TAF1A, HNF4G, DHTKD1, POU5F1P4, CLDN7, CFH, ELF5, PCGF2, UTP14A, CCDC81, ESR1, RTCB, CSTF2T, REG1CP,
CPA2, ACAP1, DPM2, CYP51A1, CLTB, GUCA1B, DYSF, LHPP, MBNL1, HTATSF1, SORBS3, ERBB3, PTPRF, CA14, ERBIN, PSMA7, CEP104, GSTT2, FRY, SUB1, NPAS1, C1QB, CALU, RAD50, FBXL12,
ARIH1, CA5BP1, VWA7, PKP3, BAP1, RPL23AP32, CACNA1D, DYRK2, ACAN, DGKZ, CPEB3, ANKRD6, GALNS, EXOSC7, ATP2B1, H2BC4, APOO, HFE, ABCA5, ISOC1, CCNC, EPHA2, ICA1, ITPR1, DTNA,
PPARD, LMO4, DNTTIP2, DPEP1, DYNLT1, SYK, ITGB5, CIAO3, EGF, PLPBP, FBXW10B, CASP10, ANKRD10, ELAC2, CKB, CLDN15, CSF3R, PWP1, TNPO2, XPNPEP1, CRHR1, GCFC2, COL6A1, BRCC3, IL13RA1,
HCFC2, HAVCR1, FLJ42627, CPLX2, CCL25, CACNA2D2, ANXA4, CYP46A1, ZNF16, DCTD, PTGES, CHI3L1, HAUS5, AMPD1, DRD2, CPB2, RNF19B, GREB1, ADCYAP1, DMWD, BUB1, EEF1E1, AKIRIN2-AS1, DKK3, GJB1,
TLCD3A, AMDHD2, ASB4, CLCN7, EDA, EVL, CTBP1, CETN1, ADGRA3, JMJD1C, GABRA3, TKFC, KNOP1, KAT6A, EGFR, HIRA, BAHCC1, C1QA, CDH15, LMCD1, ASIC2, PLSCR3, OGG1, ARID1A, NUSAP1,
CACNA1C, WASHC5, PNP, OXSR1, RPL28, PSMA2, F8, CD99, MPIG6B, ECH1, MATR3, HCG4B, SGF29, BMP10, ZNF107, HGD, L1CAM, DPT, CD44, ANKRD17, ITGB1, NUP93, CDKN2A, CWH43, FOXF1

Down-regulated or lower (148):
WSB1 TMEM109 CDC25A BCAT2 GFPT1 ABHD6 CRYGB ATP9A GUF1 HLA-DRB6 PSMG1 ARAP2 BID ACTL7A ATP6V1D DSP CELF1 IFT122 FASTKD5 IPO9 AARS1 SKIC8 HAND2 CLEC1B FIS1
CEP135 CASP10 CEP57 GPR161 GRB14 HADHA CALHM2 FN1 ADAMTS6 CEBPZ UTP25 FNDC3A EFNA4 ALDOA ARSD ILF2 SHLD2 LRRC41 GGA2 MEAK7 DEDD IPO13 TRIB1 ARHGAP26 CEBPA
FXR2 ATP7A CD24 EVA1B GNPAT CLDN18 KCNK15 GRN CCR4 ARPC3 CD3G DCAF6 ASTN1 MCTP1 CSTF1 BIRC3 ATXN7L1 CENPC CALM3 MNAT1 C6 NALF2 GYPB SLF2 FCGR2C
KCND3 PYGL MAP4K4 EPOR ABCG1 EFCAB14 CHRDL1 FRMPD1 LBX1 SKIC2 RAB11B GFI1 CD4 NOC2L PHGDH GABPB1-IT1 IL6ST CHD3 GALR3 ELF4 GDF3 TLE1 ATP2B2 KCNH6 DICER1
NRIP1 NR4A3 GPD2 ALDH9A1 FPR1 CPNE6 APRT ABHD2 DST POP4 BRCA2 TAT ARNT2 FOXG1 GNB5 METTL4 ALPK3 PIGB NPEPL1 GAS2L1 TRAPPC6A DNAJC4 STXBP2 PSMB10 ITSN2
AFM CTNNA1 ANK1 COPB2 ASGR2 EML3 ASMT ARID4B BNC2 PAICS GCH1 CANT1 CTAG2 FHL1 ADI1 LHX1 CPA4 APOC4 ELK4 TIMELESS CPOX EMP1 RPAP1
